Gene set: Trametinib_NCI-H661
Species: Homo sapiens
Database: Harmonizome dataset Tahoe Therapeutics Tahoe 100M Perturbation Atlas
Description: Trametinib perturbation in NCI-H661 cell line (Tahoe Therapeutics)
Set type: drug perturbation
Association: gene-drug perturbation associations by differential expression of gene following drug perturbation
Measurement: gene expression by RNA-seq

Increased expression (100):
- HNRNPA2B1 (heterogeneous nuclear ribonucleoprotein A2/B1)
- SUPT5H (SPT5 homolog, DSIF elongation factor subunit)
- ANKRD33B (ankyrin repeat domain 33B)
- FLNA (filamin A)
- CALR (calreticulin)
- DDX5 (DEAD-box helicase 5)
- HNRNPU (heterogeneous nuclear ribonucleoprotein U)
- MYH9 (myosin heavy chain 9)
- HNRNPUL1 (heterogeneous nuclear ribonucleoprotein U like 1)
- DDX3X (DEAD-box helicase 3 X-linked)
- SRRM2 (serine/arginine repetitive matrix 2)
- YWHAE (tyrosine 3-monooxygenase/tryptophan 5-monooxygenase activation protein epsilon)
- SNRNP200 (small nuclear ribonucleoprotein U5 subunit 200)
- MB21D2 (Mab-21 domain containing 2)
- HNRNPH1 (heterogeneous nuclear ribonucleoprotein H1)
- CORO1C (coronin 1C)
- HNRNPL (heterogeneous nuclear ribonucleoprotein L)
- OSBPL9 (oxysterol binding protein like 9)
- CABLES1 (Cdk5 and Abl enzyme substrate 1)
- H1-5 (H1.5 linker histone, cluster member)
- ACTG1 (actin gamma 1)
- FUBP1 (far upstream element binding protein 1)
- DMXL1 (Dmx like 1)
- NCAM2 (neural cell adhesion molecule 2)
- CAP1 (cyclase associated actin cytoskeleton regulatory protein 1)
- HNRNPD (heterogeneous nuclear ribonucleoprotein D)
- TRAK1 (trafficking kinesin protein 1)
- SMYD3 (SET and MYND domain containing 3)
- EEF2 (eukaryotic translation elongation factor 2)
- ZNFX1 (zinc finger NFX1-type containing 1)
- SEMA3C (semaphorin 3C)
- ZEB2 (zinc finger E-box binding homeobox 2)
- PPP1R15A (protein phosphatase 1 regulatory subunit 15A)
- IGF2R (insulin like growth factor 2 receptor)
- TEAD1 (TEA domain transcription factor 1)
- KCTD16 (potassium channel tetramerization domain containing 16)
- AHNAK (AHNAK nucleoprotein)
- SOX5 (SRY-box transcription factor 5)
- KDM3A (lysine demethylase 3A)
- MKRN2 (makorin ring finger protein 2)
- CRY1 (cryptochrome circadian regulator 1)
- APP (amyloid beta precursor protein)
- EWSR1 (EWS RNA binding protein 1)
- OAZ1 (ornithine decarboxylase antizyme 1)
- DOCK5 (dedicator of cytokinesis 5)
- GPC3 (glypican 3)
- DYNC1H1 (dynein cytoplasmic 1 heavy chain 1)
- RALY (RALY heterogeneous nuclear ribonucleoprotein)
- MT2A (metallothionein 2A)
- FOXO1 (forkhead box O1)
- THBS1 (thrombospondin 1)
- ADAR (adenosine deaminase RNA specific)
- PGPEP1L (pyroglutamyl-peptidase I like)
- RAB31 (RAB31, member RAS oncogene family)
- GBE1 (1,4-alpha-glucan branching enzyme 1)
- DENND4A (DENN domain containing 4A)
- RAPH1 (Ras association (RalGDS/AF-6) and pleckstrin homology domains 1)
- TMED5 (transmembrane p24 trafficking protein 5)
- GALNTL6 (polypeptide N-acetylgalactosaminyltransferase like 6)
- RAB30 (RAB30, member RAS oncogene family)
- SERINC1 (serine incorporator 1)
- WSB1 (WD repeat and SOCS box containing 1)
- RPS15A (ribosomal protein S15a)
- ARHGAP21 (Rho GTPase activating protein 21)
- MARS1 (methionyl-tRNA synthetase 1)
- STIP1 (stress induced phosphoprotein 1)
- NCKAP1 (NCK associated protein 1)
- RPS4Y1 (ribosomal protein S4 Y-linked 1)
- PLEKHG1 (pleckstrin homology and RhoGEF domain containing G1)
- RANBP2 (RAN binding protein 2)
- KIDINS220 (kinase D interacting substrate 220)
- EEF1A1 (eukaryotic translation elongation factor 1 alpha 1)
- SPTAN1 (spectrin alpha, non-erythrocytic 1)
- AUTS2 (activator of transcription and developmental regulator AUTS2)
- PPM1B (protein phosphatase, Mg2+/Mn2+ dependent 1B)
- SARNP (SAP domain containing ribonucleoprotein)
- ST13 (ST13 Hsp70 interacting protein)
- SLC3A2 (solute carrier family 3 member 2)
- OGT (O-linked N-acetylglucosamine (GlcNAc) transferase)
- FOXP2 (forkhead box P2)
- AKT2 (AKT serine/threonine kinase 2)
- EP300 (EP300 lysine acetyltransferase)
- PRRC2A (proline rich coiled-coil 2A)
- RPL3 (ribosomal protein L3)
- SUB1 (SUB1 regulator of transcription)
- DDOST (dolichyl-diphosphooligosaccharide--protein glycosyltransferase non-catalytic subunit)
- DCTN1 (dynactin subunit 1)
- CDC42BPA (CDC42 binding protein kinase alpha)
- ABCA1 (ATP binding cassette subfamily A member 1)
- RAD23B (RAD23 nucleotide excision repair protein B)
- EIF4H (eukaryotic translation initiation factor 4H)
- RUNX1T1 (RUNX1 partner transcriptional co-repressor 1)
- CEP250 (centrosomal protein 250)
- HEY1 (hes related family bHLH transcription factor with YRPW motif 1)
- CTNNA1 (catenin alpha 1)
- NAMPT (nicotinamide phosphoribosyltransferase)
- RIPK2 (receptor interacting serine/threonine kinase 2)
- KHSRP (KH-type splicing regulatory protein)
- SPAG5 (sperm associated antigen 5)
- USP24 (ubiquitin specific peptidase 24)

Decreased expression (100):
COL11A1 IMMP2L VIM CDH10 FNDC3B ERBB4 GAPDH RBMS3 PHIP ADGRL2 RPS6 HSP90B1 CDH6 ITGAV ROBO1 TSC22D2 POTEF CADM2 CTNNA3 PFN1 HDAC9 COL5A2 MED13L SEMA3A NFKBIA
RERE PGAP1 DST MARCKS NUCKS1 CTNNA2 ARHGAP15 RALGAPA1 PARD3B NIPBL PCDH9 ITGB1 TMSB10 STRN3 PEG10 MDK UACA HSPD1 RPS8 IGF2BP3 SRP54 PDIA3 NFIA THOC2 CENPF
PRKD1 RPS2 GNAS HSP90AA1 SNX6 TUBA1B PGK1 GOLGA4 IRF2BP2 MEIS2 RAD51B OSBPL10 RPLP0 RPS16 NRG1 LPIN2 SETD5 HCN1 TRPS1 ENO1 ZC3H15 SLC2A3 TAF1D RPLP1 SLC38A2
CITED2 ZFP36L1 APLP2 DYRK1A NHSL1 TOX PRTG LSM14A PUM1 TOR1AIP2 YBX1 KTN1 PRKDC MAP4K3 SORBS2 HMGA1 NEBL TMSB4X GSK3B RBM25 PTGES3 RPL35A PRELID2 ZNF217 SHROOM3
